Set: flunisolide-2168
Species: Homo sapiens
Database: Harmonizome dataset CMAP Signatures of Differentially Expressed Genes for Small Molecules
Set type: small molecule perturbation
Association: gene-small molecule associations by differential expression of gene following small molecule perturbation
Measurement: gene expression by microarray

Increased expression (98):
- ABHD6 (abhydrolase domain containing 6, acylglycerol lipase)
- ADORA3 (adenosine A3 receptor)
- ADRB3 (adrenoceptor beta 3)
- AREG (amphiregulin)
- ATG3 (autophagy related 3)
- ATP9B (ATPase phospholipid transporting 9B)
- BTN3A1 (butyrophilin subfamily 3 member A1)
- CAV2 (caveolin 2)
- CBX8 (chromobox 8)
- CCL20 (C-C motif chemokine ligand 20)
- CD163 (CD163 molecule)
- CD24 (CD24 molecule)
- CYP2A6 (cytochrome P450 family 2 subfamily A member 6)
- DCAF15 (DDB1 and CUL4 associated factor 15)
- DPYSL3 (dihydropyrimidinase like 3)
- DSPP (dentin sialophosphoprotein)
- DUSP1 (dual specificity phosphatase 1)
- ERG28 (ergosterol biosynthesis 28 homolog)
- FGF2 (fibroblast growth factor 2)
- FGFR3 (fibroblast growth factor receptor 3)
- FKBP5 (FKBP prolyl isomerase 5)
- FLRT2 (fibronectin leucine rich transmembrane protein 2)
- FLT1 (fms related receptor tyrosine kinase 1)
- FLT3 (fms related receptor tyrosine kinase 3)
- FOXP3 (forkhead box P3)
- GABRA2 (gamma-aminobutyric acid type A receptor subunit alpha2)
- GTF2A1 (general transcription factor IIA subunit 1)
- IHH (Indian hedgehog signaling molecule)
- IL13RA1 (interleukin 13 receptor subunit alpha 1)
- IL1R1 (interleukin 1 receptor type 1)
- IL1R2 (interleukin 1 receptor type 2)
- IL27RA (interleukin 27 receptor subunit alpha)
- INO80B (INO80 complex subunit B)
- INSR (insulin receptor)
- ISG20 (interferon stimulated exonuclease gene 20)
- KCNJ2 (potassium inwardly rectifying channel subfamily J member 2)
- KLF9 (KLF transcription factor 9)
- KLRG1 (killer cell lectin like receptor G1)
- LCK (LCK proto-oncogene, Src family tyrosine kinase)
- LDLRAD4 (low density lipoprotein receptor class A domain containing 4)
- LHX2 (LIM homeobox 2)
- LIMD1 (LIM domain containing 1)
- LY6G6C (lymphocyte antigen 6 family member G6C)
- MAFB (MAF bZIP transcription factor B)
- MCAM (melanoma cell adhesion molecule)
- MIR22HG (MIR22 host gene)
- MMP19 (matrix metallopeptidase 19)
- MTA1 (metastasis associated 1)
- MTARC1 (mitochondrial amidoxime reducing component 1)
- MYOF (myoferlin)
- NTN3 (netrin 3)
- OLAH (oleoyl-ACP hydrolase)
- PAPPA2 (pappalysin 2)
- PAPSS2 (3'-phosphoadenosine 5'-phosphosulfate synthase 2)
- PDGFB (platelet derived growth factor subunit B)
- PER1 (period circadian regulator 1)
- PLSCR3 (phospholipid scramblase 3)
- PODXL2 (podocalyxin like 2)
- POFUT1 (protein O-fucosyltransferase 1)
- PRKACA (protein kinase cAMP-activated catalytic subunit alpha)
- PRPF18 (pre-mRNA processing factor 18)
- PVR (PVR cell adhesion molecule)
- RAB11FIP3 (RAB11 family interacting protein 3)
- RGS12 (regulator of G protein signaling 12)
- RHOH (ras homolog family member H)
- RIPOR2 (RHO family interacting cell polarization regulator 2)
- RMND5A (required for meiotic nuclear division 5 homolog A)
- RPL35A (ribosomal protein L35a)
- RPL3L (ribosomal protein L3 like)
- RRBP1 (ribosome binding protein 1)
- RUFY3 (RUN and FYVE domain containing 3)
- S100A1 (S100 calcium binding protein A1)
- SDC2 (syndecan 2)
- SHOX2 (SHOX homeobox 2)
- SIPA1L1 (signal induced proliferation associated 1 like 1)
- SMARCA1 (SNF2 related chromatin remodeling ATPase 1)
- SORBS2 (sorbin and SH3 domain containing 2)
- SORBS3 (sorbin and SH3 domain containing 3)
- SOX15 (SRY-box transcription factor 15)
- SPIB (Spi-B transcription factor)
- SPTLC2 (serine palmitoyltransferase long chain base subunit 2)
- ST7L (suppression of tumorigenicity 7 like)
- TAL1 (TAL bHLH transcription factor 1, erythroid differentiation factor)
- TBX10 (T-box transcription factor 10)
- TFF2 (trefoil factor 2)
- THBS1 (thrombospondin 1)
- THY1 (Thy-1 cell surface antigen)
- TM4SF5 (transmembrane 4 L six family member 5)
- TMEM39A (transmembrane protein 39A)
- TMOD1 (tropomodulin 1)
- TMT1A (thiol methyltransferase 1A)
- TSC22D3 (TSC22 domain family member 3)
- UPP1 (uridine phosphorylase 1)
- USP2 (ubiquitin specific peptidase 2)
- ZBTB16 (zinc finger and BTB domain containing 16)
- ZNF518A (zinc finger protein 518A)
- ZNF609 (zinc finger protein 609)
- ZNF639 (zinc finger protein 639)

Decreased expression (100):
ABCA7, ACOX2, ACP6, ADAMTS5, ADGRG2, ALS2CL, AP4M1, APOBEC3C, ARHGEF3, AXIN1, BGLAP, BHLHE41, BNC2, BTBD18, C1orf105, CAMK4, CCDC71, CCL2, CD82, CDA, CES3, CLCF1, CLGN, CXCR2, DEPDC5,
DNM3, DPY19L2P2, EFNA3, EGR2, EXD3, FBXW4P1, FCGR1A, FSTL3, GABRA4, GPR27, GTF2I, HCAR3, HERC6, HPSE, ICAM2, IFI6, IFT56, INA, INO80D, IRF7, IRF9, ITGAL, LRP2, LRRC20, LZTS3,
MACF1, MAP6D1, MLPH, MPP3, MRNIP, MRPL44, MVD, MXD3, NDE1, NOC2L, NUPR1, PDZD7, PER3, PKIG, PLA2G7, PNOC, POLL, POM121L2, PPT2, PRAMEF11, PRICKLE3, PTDSS2, QPCT, RAB17, RAB3IL1,
RTL8A, RWDD3, SCAMP5, SLC15A3, SLC22A5, SP1, SPI1, STK25, SULT1B1, TGFBR1, TPM3, TRABD, TRAF1, TRAF2, TRPS1, TUT1, UAP1L1, UPK3A, USB1, VPS33A, WDR46, ZBTB25, ZNF37BP, ZNF668, ZNF747
